Simotinib_LS 180
Homo sapiens, Harmonizome dataset Tahoe Therapeutics Tahoe 100M Perturbation Atlas

Simotinib perturbation in LS 180 cell line (Tahoe Therapeutics)

Set type: drug perturbation
Association: gene-drug perturbation associations by differential expression of gene following drug perturbation
Measurement: gene expression by RNA-seq

Increased expression (100):
- CEMIP (cell migration inducing hyaluronidase 1)
- TNS4 (tensin 4)
- PRELID2 (PRELI domain containing 2)
- GPRC5A (G protein-coupled receptor class C group 5 member A)
- RNF43 (ring finger protein 43)
- FAM13A (family with sequence similarity 13 member A)
- GBE1 (1,4-alpha-glucan branching enzyme 1)
- PTPRR (protein tyrosine phosphatase receptor type R)
- PHLDA1 (pleckstrin homology like domain family A member 1)
- PPARG (peroxisome proliferator activated receptor gamma)
- HSPD1 (heat shock protein family D (Hsp60) member 1)
- PTEN (phosphatase and tensin homolog)
- CD46 (CD46 molecule)
- BCKDHB (branched chain keto acid dehydrogenase E1 subunit beta)
- LRBA (LPS responsive beige-like anchor protein)
- HSP90AA1 (heat shock protein 90 alpha family class A member 1)
- ARHGAP26 (Rho GTPase activating protein 26)
- ANK3 (ankyrin 3)
- ESYT2 (extended synaptotagmin 2)
- ITGA6 (integrin subunit alpha 6)
- PKM (pyruvate kinase M1/2)
- MDM2 (MDM2 proto-oncogene)
- KLF3 (KLF transcription factor 3)
- PTBP3 (polypyrimidine tract binding protein 3)
- ARHGAP32 (Rho GTPase activating protein 32)
- FLNB (filamin B)
- TBC1D5 (TBC1 domain family member 5)
- ZNF292 (zinc finger protein 292)
- AGAP1 (ArfGAP with GTPase domain, ankyrin repeat and PH domain 1)
- LDHA (lactate dehydrogenase A)
- PRSS3 (serine protease 3)
- ABHD2 (abhydrolase domain containing 2, acylglycerol lipase)
- PGK1 (phosphoglycerate kinase 1)
- GPHN (gephyrin)
- AREG (amphiregulin)
- CDK19 (cyclin dependent kinase 19)
- SRRM2 (serine/arginine repetitive matrix 2)
- NDRG1 (N-myc downstream regulated 1)
- PABPC1 (poly(A) binding protein cytoplasmic 1)
- EREG (epiregulin)
- FHIT (fragile histidine triad diadenosine triphosphatase)
- SLC2A1 (solute carrier family 2 member 1)
- SERPINB1 (serpin family B member 1)
- ATXN1 (ataxin 1)
- PNISR (PNN interacting serine and arginine rich protein)
- NPSR1 (neuropeptide S receptor 1)
- CALB1 (calbindin 1)
- CDH17 (cadherin 17)
- RPS6 (ribosomal protein S6)
- MUC6 (mucin 6, oligomeric mucus/gel-forming (gene/pseudogene))
- NEBL (nebulette)
- SLC35A3 (solute carrier family 35 member A3)
- MAPK14 (mitogen-activated protein kinase 14)
- ANTXR2 (ANTXR cell adhesion molecule 2)
- PCDHB16 (protocadherin beta 16)
- INSIG1 (insulin induced gene 1)
- CCSER1 (coiled-coil serine rich protein 1)
- RAD51B (RAD51 paralog B)
- TGFBR2 (transforming growth factor beta receptor 2)
- PCK1 (phosphoenolpyruvate carboxykinase 1)
- RBPJ (recombination signal binding protein for immunoglobulin kappa J region)
- NFIA (nuclear factor I A)
- KDM7A (lysine demethylase 7A)
- RPL9 (ribosomal protein L9)
- PCCA (propionyl-CoA carboxylase subunit alpha)
- PLEK2 (pleckstrin 2)
- SMYD3 (SET and MYND domain containing 3)
- DSCAM (DS cell adhesion molecule)
- ESRP1 (epithelial splicing regulatory protein 1)
- RPL17-C18orf32 (RPL17-C18orf32 readthrough)
- HSD17B12 (hydroxysteroid 17-beta dehydrogenase 12)
- KIF16B (kinesin family member 16B)
- PCBP2 (poly(rC) binding protein 2)
- MBD5 (methyl-CpG binding domain protein 5)
- EHF (ETS homologous factor)
- PLAUR (plasminogen activator, urokinase receptor)
- FHIP1A (FHF complex subunit HOOK interacting protein 1A)
- FOXP1 (forkhead box P1)
- CDC42BPA (CDC42 binding protein kinase alpha)
- ITPR2 (inositol 1,4,5-trisphosphate receptor type 2)
- RPL11 (ribosomal protein L11)
- RPL7 (ribosomal protein L7)
- KDM4C (lysine demethylase 4C)
- DNAJC15 (DnaJ heat shock protein family (Hsp40) member C15)
- HERC3 (HECT and RLD domain containing E3 ubiquitin protein ligase 3)
- UACA (uveal autoantigen with coiled-coil domains and ankyrin repeats)
- CCNY (cyclin Y)
- RBM47 (RNA binding motif protein 47)
- SPRED1 (sprouty related EVH1 domain containing 1)
- RREB1 (ras responsive element binding protein 1)
- UBA6 (ubiquitin like modifier activating enzyme 6)
- DLG1 (discs large MAGUK scaffold protein 1)
- ZNF638 (zinc finger protein 638)
- ABHD17C (abhydrolase domain containing 17C, depalmitoylase)
- YEATS2 (YEATS domain containing 2)
- SNX13 (sorting nexin 13)
- EPCAM (epithelial cell adhesion molecule)
- INSIG2 (insulin induced gene 2)
- MON2 (MON2 regulator of endosome-to-Golgi trafficking)
- SLC20A1 (solute carrier family 20 member 1)

Decreased expression (100):
HSPA5, HSP90B1, PTMA, TPT1, ATP1B1, CD55, GAPDH, MYO1E, EZR, LMO7, FTH1, ACTG1, AHNAK, YBX1, TMSB10, RPS2, PIGR, ANXA1, TPM4, LOC102724023, S100A10, P4HB, ZSWIM6, EXT1, ERC2,
CALR, ARIH1, H1-0, BAIAP2L1, GFPT1, KRT18, FBXO11, MBNL1, TFF1, TNFRSF21, HDLBP, MARCHF3, SOX4, CUX1, FOSB, JUN, SLC7A1, ATP2B1, AGR2, SPTBN1, NOP58, EMP1, CLOCK, VCL, RPS27A,
MUC17, COPB2, B4GALNT3, AFF1, USP53, LOC112694756, IER3, SLC5A3, ANKRD11, PRG2, ASPH, SLC38A2, TJP1, RPS24, SVIL, ATF3, FUS, NAB1, STAU1, RND3, HDAC2, BTG1, APP, ASH1L, CALM2,
RPL6, CCND1, STK17A, SQSTM1, LAMA4, GSPT1, CYSTM1, NPR2, SERPINE2, CLIP2, SLCO1B3-SLCO1B7, HMGB1, CANX, RORA, SPTAN1, PPP3CA, FAM107B, GDF15, SIK3, DNAJA1, POF1B, CATSPERB, RPLP1, PPDPF, MLF1
